Silenced gene: SYTL1
Species: Homo sapiens
Database: CM4AI KOLF21J CRISPRi Gene Perturbation Atlas, Harmonizome

Up-regulated genes (222):
LRRC74A, GK5, OSR2, ZNF350, ACKR2, CTXND1, DOK2, SAA1, MSGN1, C11orf91, CPA1, ERP27, FFAR4, GPRC5D, ITGB1BP2, SLC22A16, F2RL2, PCDHGB4, TEX19, NKX2-5, YIPF7, FRMPD2, TMPRSS11D, PIGZ, KIDINS220,
PLEKHG7, ZNF436, NPAP1, VWA8, SFTPD, TUBA3D, OR2B6, NUDT16L1, FMOD, SAG, LOX, USH1G, FOXP3, PCOLCE2, SIM1, RASSF6, FLI1, CXorf65, SUGP1, SCN2B, CCDC83, CCL25, TLR7, AADACL4, NPPA,
IL9R, BTNL2, SLC35G5, PHIP, MEIG1, MYBPC1, HTR1F, ATP13A5, TEX101, TREH, SLC39A4, ZNF98, TTC36, CDHR4, MXD4, IRF8, ACOT12, GUCY2D, GBP6, EFR3A, GNG13, ZNF705A, CTH, LY6G6C, GOLGA8M,
ARHGAP1, SLC7A13, LOC124906010, SYCP2, FGF3, SMIM17, C9orf78, PNPLA1, CRHBP, PDE6A, CMPK2, ELOVL3, MEIOSIN, PGM2L1, NLRP7, KLHL7, LY6K, SLC1A3, TRPC7, PDCD1, GAD1, FITM1, LRRC55, F9, CSTL1,
SLC26A1, BIRC3, CD80, FNBP1, BTN1A1, C9, C17orf107, TPH1, KCNJ15, CD27, PTPN7, MORN5, SRGN, PLPP5, GNL1, PPP2R2B, GOLGA6C, THEM5, OR52K2, METTL21C, JADE3, TINAG, THAP1, SLC2A5, RAD54B,
KLHL33, SYTL4, HTR1B, OPN5, MYOZ2, C1orf56, KLHL10, NLRP14, CAVIN3, UTS2, SERPINA9, LEP, VTCN1, TMEM255A, MNX1, ATF7, TFAP4, ZNF8, AQP6, CFAP157, OR14J1, LCT, MCM9, BCL2A1, WNT2,
BMP5, GATA1, ZNF337, PTPN20, OR7C1, SCNN1G, PPWD1, TMEM40, UNC13C, PGA5, TBX20, CLEC1A, OR5B2, TACR2, NAPSA, HTR5A, ADRB1, TLX2, KIF4B, TRIM21, IL4I1, CCDC66, PCDHB8, ANKS1A, RIPK1,
SYN2, APOBEC3A, PKP1, ERMN, WNK4, ERGIC3, ACVRL1, THEM6, ARHGAP44, SOWAHA, NPAT, PENK, NWD1, STEAP4, DGKK, SLC1A4, DNASE1L2, TRIM55, CLDN22, BIN2, CASQ1, UPK1B, PCDHGB7, CHP2, RHOJ,
FGD4, P2RX1, LMOD2, WDFY4, P2RX2, PEAK3, SPDYE2B, SREK1, AGBL4, PLEKHA5, TRIM31, FAM181B, NHLH1, SENP3, RFX6, CFAP61, NKPD1, SLC51B, H3C14, PRSS37, C13orf46, SLBP
